# CPC016 MCF7 24H-kn-93-10.0

Organism: Homo sapiens
Source: Enrichr library LINCS L1000 Chem Pert
Set type: genes differentially expressed after treatment with a drug or compound
Resource: https://clue.io/

Up-regulated or higher (114):
ABAT ABCA5 ABCA6 ABCF2 ABL1 ADCY2 ADH5 AK2 ALDH4A1 ALG8 AMACR APEH APMAP APOE ARHGAP28 ARHGAP33 ARID4B ASPH ASRGL1 ATP2B1 ATP6V0C ATP6V1C1 ATXN1 BATF BBIP1
BCL7B BHLHE40 BIRC2 BTF3P11 C2CD5 CA12 CACYBP CBFA2T2 CBLL1 CCL18 CCL25 CD3E CDC14B CDC20 CDHR1 CDK2 CEP76 CETN1 CFAP45 CHMP2B CHRDL1 CIZ1 CLCN7 CLEC4A CLN5
CLPP CLPX CLTA CLU CPNE6 CRISP1 CUL9 CYP2E1 DCAF6 DICER1 DLGAP1 DLGAP4 DNAJC9 DPT DSG2 DTL ENSA ENTREP3 EP400 ETV2 FAM13B FOXC2 FOXG1 FRMPD1 GAPDH
GGA2 GHR GMNN GNB5 GPR12 GREM2 GRID2 GRIK1 GTF2H3 GYS1 HBB HIGD1B HSD17B11 IDH2 IGF1R IL22RA1 ITGA4 KCNQ2 MAGEB2 MAIP1 MIA2 MSH6 MVB12B NAXD NOTCH1
NVL PTK2B RAD50 SNCA SORBS3 STK10 TACC2 TAF1A TDRD3 TPI1 TRIM13 UBQLN2 ZWILCH ZWINT

Down-regulated or lower (20):
- RFPL2 (ret finger protein like 2)
- GMIP (GEM interacting protein)
- FBXO21 (F-box protein 21)
- ARL1 (ARF like GTPase 1)
- CPA2 (carboxypeptidase A2)
- COX7C (cytochrome c oxidase subunit 7C)
- ANKRA2 (ankyrin repeat family A member 2)
- CES3 (carboxylesterase 3)
- AZGP1 (alpha-2-glycoprotein 1, zinc-binding)
- NPRL3 (NPR3 like, GATOR1 complex subunit)
- ACTB (actin beta)
- ARFRP1 (ARF related protein 1)
- EED (embryonic ectoderm development)
- DDR1 (discoidin domain receptor tyrosine kinase 1)
- JMJD6 (jumonji domain containing 6, arginine demethylase and lysine hydroxylase)
- NPY (neuropeptide Y)
- AMD1 (adenosylmethionine decarboxylase 1)
- ST7 (suppression of tumorigenicity 7)
- DAXX (death domain associated protein)
- TRAM2 (translocation associated membrane protein 2)
